# L-Thyroxine (sodium salt pentahydrate)_LoVo

Organism: Homo sapiens
Source: Harmonizome dataset Tahoe Therapeutics Tahoe 100M Perturbation Atlas
Set type: drug perturbation
Association: gene-drug perturbation associations by differential expression of gene following drug perturbation
Measurement: gene expression by RNA-seq

L-Thyroxine (sodium salt pentahydrate) perturbation in LoVo cell line (Tahoe Therapeutics)

Increased expression (100):
- GOLGA4 (golgin A4)
- AKAP9 (A-kinase anchoring protein 9)
- RPS2 (ribosomal protein S2)
- HSP90B1 (heat shock protein 90 beta family member 1)
- RPL3 (ribosomal protein L3)
- ESYT2 (extended synaptotagmin 2)
- TXNRD1 (thioredoxin reductase 1)
- GFPT1 (glutamine--fructose-6-phosphate transaminase 1)
- TMF1 (TATA element modulatory factor 1)
- KCNK1 (potassium two pore domain channel subfamily K member 1)
- RPS6 (ribosomal protein S6)
- RNF145 (ring finger protein 145)
- TTC3 (tetratricopeptide repeat domain 3)
- UBA6 (ubiquitin like modifier activating enzyme 6)
- CALU (calumenin)
- PTEN (phosphatase and tensin homolog)
- JMY (junction mediating and regulatory protein, p53 cofactor)
- EEF2 (eukaryotic translation elongation factor 2)
- NKTR (natural killer cell triggering receptor)
- ACBD3 (acyl-CoA binding domain containing 3)
- RPS18 (ribosomal protein S18)
- GALNT3 (polypeptide N-acetylgalactosaminyltransferase 3)
- KMT2E (lysine methyltransferase 2E (inactive))
- EEF1A1 (eukaryotic translation elongation factor 1 alpha 1)
- TMEM165 (transmembrane protein 165)
- ARHGAP5 (Rho GTPase activating protein 5)
- RB1CC1 (RB1 inducible coiled-coil 1)
- CLTC (clathrin heavy chain)
- ZNF292 (zinc finger protein 292)
- NPM1 (nucleophosmin 1)
- KTN1 (kinectin 1)
- SRP54 (signal recognition particle 54)
- TAX1BP1 (Tax1 binding protein 1)
- DSCAM (DS cell adhesion molecule)
- MINDY2 (MINDY lysine 48 deubiquitinase 2)
- MON2 (MON2 regulator of endosome-to-Golgi trafficking)
- PRAG1 (PEAK1 related, kinase-activating pseudokinase 1)
- GOLT1B (golgi transport 1B)
- COG6 (component of oligomeric golgi complex 6)
- SERPINB1 (serpin family B member 1)
- HSPA9 (heat shock protein family A (Hsp70) member 9)
- SETD5 (SET domain containing 5)
- ARRDC3 (arrestin domain containing 3)
- MAP4K5 (mitogen-activated protein kinase kinase kinase kinase 5)
- ZFC3H1 (zinc finger C3H1-type containing)
- PABPC1 (poly(A) binding protein cytoplasmic 1)
- TAF1D (TATA-box binding protein associated factor, RNA polymerase I subunit D)
- RAB6A (RAB6A, member RAS oncogene family)
- GARS1 (glycyl-tRNA synthetase 1)
- KDM7A (lysine demethylase 7A)
- RPL21 (ribosomal protein L21)
- PTPN12 (protein tyrosine phosphatase non-receptor type 12)
- NDRG1 (N-myc downstream regulated 1)
- COPA (coat protein complex I subunit alpha)
- PPFIBP1 (PPFIB scaffold protein 1)
- SEC24A (SEC24 homolog A, COPII component)
- TFG (trafficking from ER to golgi regulator)
- PCBP2 (poly(rC) binding protein 2)
- PKP2 (plakophilin 2)
- CHD1 (chromodomain helicase DNA binding protein 1)
- PSME4 (proteasome activator subunit 4)
- RPL7 (ribosomal protein L7)
- P4HA1 (prolyl 4-hydroxylase subunit alpha 1)
- SUCO (SUN domain containing ossification factor)
- PGM3 (phosphoglucomutase 3)
- OGA (O-GlcNAcase)
- HNRNPA1 (heterogeneous nuclear ribonucleoprotein A1)
- PRRC1 (proline rich coiled-coil 1)
- USP3 (ubiquitin specific peptidase 3)
- TPM3 (tropomyosin 3)
- PCM1 (pericentriolar material 1)
- GLG1 (golgi glycoprotein 1)
- TBC1D15 (TBC1 domain family member 15)
- CLINT1 (clathrin interactor 1)
- TSC22D2 (TSC22 domain family member 2)
- ARHGAP29 (Rho GTPase activating protein 29)
- RLF (RLF zinc finger)
- SNX13 (sorting nexin 13)
- UBXN4 (UBX domain protein 4)
- PIK3C2A (phosphatidylinositol-4-phosphate 3-kinase catalytic subunit type 2 alpha)
- PHC3 (polyhomeotic homolog 3)
- UGT1A6 (UDP glucuronosyltransferase family 1 member A6)
- HIVEP2 (HIVEP zinc finger 2)
- POTEF (POTE ankyrin domain family member F)
- IBTK (inhibitor of Bruton tyrosine kinase)
- CDK19 (cyclin dependent kinase 19)
- PDE8A (phosphodiesterase 8A)
- SLTM (SAFB like transcription modulator)
- UBN2 (ubinuclein 2)
- RNF43 (ring finger protein 43)
- TMEM41B (transmembrane protein 41B)
- SON (SON DNA and RNA binding protein)
- LRRC1 (leucine rich repeat containing 1)
- SCAF11 (SR-related CTD associated factor 11)
- HERC1 (HECT and RLD domain containing E3 ubiquitin protein ligase family member 1)
- SEC16A (SEC16 homolog A, endoplasmic reticulum export factor)
- CUL3 (cullin 3)
- ZNF638 (zinc finger protein 638)
- SFXN1 (sideroflexin 1)
- TNRC6A (trinucleotide repeat containing adaptor 6A)

Decreased expression (100):
- CD55 (CD55 molecule (Cromer blood group))
- TPT1 (tumor protein, translationally-controlled 1)
- ANXA2 (annexin A2)
- MYO1E (myosin IE)
- THSD4 (thrombospondin type 1 domain containing 4)
- GPRC5A (G protein-coupled receptor class C group 5 member A)
- LMO7 (LIM domain 7)
- GMDS (GDP-mannose 4,6-dehydratase)
- LAMB3 (laminin subunit beta 3)
- PTPRK (protein tyrosine phosphatase receptor type K)
- ZC3HAV1 (zinc finger CCCH-type containing, antiviral 1)
- VCL (vinculin)
- F3 (coagulation factor III, tissue factor)
- ZSWIM6 (zinc finger SWIM-type containing 6)
- MSI2 (musashi RNA binding protein 2)
- FLNB (filamin B)
- SLCO1B3-SLCO1B7 (SLCO1B3-SLCO1B7 readthrough)
- SP100 (SP100 nuclear body protein)
- IL1RAPL1 (interleukin 1 receptor accessory protein like 1)
- PDE4D (phosphodiesterase 4D)
- HSP90AA1 (heat shock protein 90 alpha family class A member 1)
- RIGI (RNA sensor RIG-I)
- ACTN4 (actinin alpha 4)
- FRMD5 (FERM domain containing 5)
- INTS6 (integrator complex subunit 6)
- PTPRB (protein tyrosine phosphatase receptor type B)
- TMSB10 (thymosin beta 10)
- KRT8 (keratin 8)
- RPL34 (ribosomal protein L34)
- RPLP1 (ribosomal protein lateral stalk subunit P1)
- KRT18 (keratin 18)
- RPS24 (ribosomal protein S24)
- SERPINB5 (serpin family B member 5)
- PARP14 (poly(ADP-ribose) polymerase family member 14)
- RPL35A (ribosomal protein L35a)
- SERINC5 (serine incorporator 5)
- HSPA5 (heat shock protein family A (Hsp70) member 5)
- EZR (ezrin)
- HNRNPA2B1 (heterogeneous nuclear ribonucleoprotein A2/B1)
- MX1 (MX dynamin like GTPase 1)
- CUX1 (cut like homeobox 1)
- RPLP0 (ribosomal protein lateral stalk subunit P0)
- KLF5 (KLF transcription factor 5)
- HLA-B (major histocompatibility complex, class I, B)
- CEACAM5 (CEA cell adhesion molecule 5)
- STAT1 (signal transducer and activator of transcription 1)
- IMMP2L (inner mitochondrial membrane peptidase subunit 2)
- ACTG1 (actin gamma 1)
- LPP (LIM domain containing preferred translocation partner in lipoma)
- AOPEP (aminopeptidase O (putative))
- SPINK13 (serine peptidase inhibitor Kazal type 13)
- DSG3 (desmoglein 3)
- PPP3CA (protein phosphatase 3 catalytic subunit alpha)
- RNF213 (ring finger protein 213)
- PDLIM5 (PDZ and LIM domain 5)
- LAMA4 (laminin subunit alpha 4)
- GAPDH (glyceraldehyde-3-phosphate dehydrogenase)
- EPS8 (EGFR pathway substrate 8, signaling adaptor)
- CTNNA1 (catenin alpha 1)
- DNAJA1 (DnaJ heat shock protein family (Hsp40) member A1)
- CATSPERB (catsper channel auxiliary subunit beta)
- LGR5 (leucine rich repeat containing G protein-coupled receptor 5)
- P3H2 (prolyl 3-hydroxylase 2)
- LRRFIP1 (LRR binding FLII interacting protein 1)
- ARIH1 (ariadne RBR E3 ubiquitin protein ligase 1)
- PALLD (palladin, cytoskeletal associated protein)
- RIMKLB (ribosomal modification protein rimK like family member B)
- IFI6 (interferon alpha inducible protein 6)
- PTMA (prothymosin alpha)
- FBXO11 (F-box protein 11)
- RPS25 (ribosomal protein S25)
- MYH14 (myosin heavy chain 14)
- OXSR1 (oxidative stress responsive kinase 1)
- SLC38A2 (solute carrier family 38 member 2)
- LRRC23 (leucine rich repeat containing 23)
- MCU (mitochondrial calcium uniporter)
- NT5C2 (5'-nucleotidase, cytosolic II)
- SQSTM1 (sequestosome 1)
- EXOC4 (exocyst complex component 4)
- DENND1A (DENN domain containing 1A)
- AKAP13 (A-kinase anchoring protein 13)
- XAF1 (XIAP associated factor 1)
- RAD51B (RAD51 paralog B)
- LDHA (lactate dehydrogenase A)
- PLSCR1 (phospholipid scramblase 1)
- MTHFD1L (methylenetetrahydrofolate dehydrogenase (NADP+ dependent) 1 like)
- AHNAK (AHNAK nucleoprotein)
- SLC12A2 (solute carrier family 12 member 2)
- OAS3 (2'-5'-oligoadenylate synthetase 3)
- ALCAM (activated leukocyte cell adhesion molecule)
- SLC9A1 (solute carrier family 9 member A1)
- TAS2R14 (taste 2 receptor member 14)
- TSPAN8 (tetraspanin 8)
- IFRD1 (interferon related developmental regulator 1)
- NPSR1 (neuropeptide S receptor 1)
- S100A6 (S100 calcium binding protein A6)
- OGDH (oxoglutarate dehydrogenase)
- CTBP2 (C-terminal binding protein 2)
- UBAP2 (ubiquitin associated protein 2)
- CCSER1 (coiled-coil serine rich protein 1)
